Organism: Homo sapiens
Source: Enrichr library Old CMAP
Set type: genes differentially expressed after treatment with a drug or compound
Resource: http://www.broadinstitute.org/cmap/

Up-regulated or higher (100):
SLC34A2 HTR5A KAZALD1 TLE1 H2BC4 TEDC2 EPS8L1 TAPT1 F12 ABI3BP RAB40B TMT1A EML2 MZB1 ALS2CL MID2 MGC5566 UGT2B28 SHMT1 ESR1 PIWIL1 YY2 ANKH PSD3 PTTG2
LZTS3 TIAM1 AGMAT TBC1D1 CAMKK2 DUSP4 RAX ATXN8OS HEG1 TTC12 NFKBIL1 LCAT INSL4 MTSS1 GAST KCNQ1 TMEM140 HLA-DPA1 ARHGAP1 H2BC8 FN1 SULT2B1 ZC3H13 RASAL2 TRIM2
CSNK1G1 ACADS MED31 ACP3 NPPA SEPTIN10 PRKCQ CTNND2 SIGLEC6 PKN2 PADI2 PPP5C TPSAB1 CLDN7 ENPP4 SLC37A1 MUSK SLC47A1 NEURL1 RASL11B DGCR8 SPAM1 CD6 CREBZF TSPAN4
ABI2 FOLR1 RPL13 ACVRL1 MAL TRD MID1 CATSPERZ MAOA RTN2 PTPN13 TMOD1 PPP4R4 SCAND2P UPK2 TFDP2 CNMD MPDZ ASGR2 SIRPB1 PRMT8 SPSB1 COMMD4 SERPINB13 SYCE1L

Down-regulated or lower (100):
- ABCC2 (ATP binding cassette subfamily C member 2)
- ACOX2 (acyl-CoA oxidase 2)
- ADAM2 (ADAM metallopeptidase domain 2)
- ADAP2 (ArfGAP with dual PH domains 2)
- AEN (apoptosis enhancing nuclease)
- ALDH2 (aldehyde dehydrogenase 2 family member)
- ALOX12 (arachidonate 12-lipoxygenase, 12S type)
- ANKRD40 (ankyrin repeat domain 40)
- AOPEP (aminopeptidase O (putative))
- APOBEC3B (apolipoprotein B mRNA editing enzyme catalytic subunit 3B)
- ART1 (ADP-ribosyltransferase 1)
- C5AR1 (complement C5a receptor 1)
- CD9 (CD9 molecule)
- CDK20 (cyclin dependent kinase 20)
- CDON (cell adhesion associated, oncogene regulated)
- CDR2L (cerebellar degeneration related protein 2 like)
- CEP295 (centrosomal protein 295)
- CFAP44 (cilia and flagella associated protein 44)
- CIDEC (cell death inducing DFFA like effector c)
- CILK1 (ciliogenesis associated kinase 1)
- CLCF1 (cardiotrophin like cytokine factor 1)
- CNKSR2 (connector enhancer of kinase suppressor of Ras 2)
- CPS1 (carbamoyl-phosphate synthase 1)
- CRISPLD2 (cysteine rich secretory protein LCCL domain containing 2)
- CXCL2 (C-X-C motif chemokine ligand 2)
- DNMT3B (DNA methyltransferase 3 beta)
- ELAC1 (elaC ribonuclease Z 1)
- FAAP100 (FA core complex associated protein 100)
- FBXO40 (F-box protein 40)
- FOXRED2 (FAD dependent oxidoreductase domain containing 2)
- FURIN (furin, paired basic amino acid cleaving enzyme)
- GABRA4 (gamma-aminobutyric acid type A receptor subunit alpha4)
- GID4 (GID complex subunit 4 homolog)
- GPR68 (G protein-coupled receptor 68)
- GSTT1 (glutathione S-transferase theta 1)
- H1-6 (H1.6 linker histone, cluster member)
- H2BC15 (H2B clustered histone 15)
- HEMK2 (HemK methyltransferase 2, ETF1 glutamine and histone H4 lysine)
- HOXC8 (homeobox C8)
- IGKV3-20 (immunoglobulin kappa variable 3-20)
- IL12RB1 (interleukin 12 receptor subunit beta 1)
- ITGA10 (integrin subunit alpha 10)
- KANSL1L (KAT8 regulatory NSL complex subunit 1 like)
- LIME1 (Lck interacting transmembrane adaptor 1)
- LNPEP (leucyl and cystinyl aminopeptidase)
- LOC285830
- LRP3 (LDL receptor related protein 3)
- LTBP3 (latent transforming growth factor beta binding protein 3)
- MAFB (MAF bZIP transcription factor B)
- MAP3K1 (mitogen-activated protein kinase kinase kinase 1)
- MAPKBP1 (mitogen-activated protein kinase binding protein 1)
- ME3 (malic enzyme 3)
- MTSS2 (MTSS I-BAR domain containing 2)
- MVD (mevalonate diphosphate decarboxylase)
- NKX3-2 (NK3 homeobox 2)
- NOD2 (nucleotide binding oligomerization domain containing 2)
- NOL10 (nucleolar protein 10)
- NT5DC3 (5'-nucleotidase domain containing 3)
- OR7E47P (olfactory receptor family 7 subfamily E member 47 pseudogene)
- P2RY6 (pyrimidinergic receptor P2Y6)
- PDP1 (pyruvate dehydrogenase phosphatase catalytic subunit 1)
- PDPR (pyruvate dehydrogenase phosphatase regulatory subunit)
- PIM2 (Pim-2 proto-oncogene, serine/threonine kinase)
- PIPOX (pipecolic acid and sarcosine oxidase)
- PKIG (cAMP-dependent protein kinase inhibitor gamma)
- PLCB3 (phospholipase C beta 3)
- PLSCR4 (phospholipid scramblase 4)
- PLTP (phospholipid transfer protein)
- PMP22 (peripheral myelin protein 22)
- PPDPF (pancreatic progenitor cell differentiation and proliferation factor)
- PTGIR (prostaglandin I2 receptor)
- QPCTL (glutaminyl-peptide cyclotransferase like)
- RAB33A (RAB33A, member RAS oncogene family)
- REPS2 (RALBP1 associated Eps domain containing 2)
- RGL1 (ral guanine nucleotide dissociation stimulator like 1)
- SERPINI2 (serpin family I member 2)
- SLC12A8 (solute carrier family 12 member 8)
- SLC26A4 (solute carrier family 26 member 4)
- SLC9A3 (solute carrier family 9 member A3)
- STMN4 (stathmin 4)
- STX11 (syntaxin 11)
- SULT1B1 (sulfotransferase family 1B member 1)
- TICAM1 (TIR domain containing adaptor molecule 1)
- TNFSF9 (TNF superfamily member 9)
- TNNT1 (troponin T1, slow skeletal type)
- TOM1 (target of myb1 membrane trafficking protein)
- TPT1P8 (TPT1 pseudogene 8)
- TRDMT1 (tRNA aspartic acid methyltransferase 1)
- TRMT9B (tRNA methyltransferase 9B (putative))
- TSPAN32 (tetraspanin 32)
- TTC23 (tetratricopeptide repeat domain 23)
- UCN (urocortin)
- UPB1 (beta-ureidopropionase 1)
- USP5 (ubiquitin specific peptidase 5)
- VWA1 (von Willebrand factor A domain containing 1)
- ZBTB25 (zinc finger and BTB domain containing 25)
- ZNF32 (zinc finger protein 32)
- ZNF408 (zinc finger protein 408)
- ZNF668 (zinc finger protein 668)
- ZNF83 (zinc finger protein 83)

Gene list: glycopyrronium bromide-2565
